Bnst Social Defeat Csds GSE122840 4
Mus musculus, Enrichr library RNAseq Automatic GEO Signatures Mouse

Study: GSE122840
Set type: genes differentially expressed between conditions of a GEO RNA-seq study

Up-regulated or higher (250):
Actr3, Adgre5, Adipor1, Alas2, Aldh1a1, Apobec3, Arhgap45, Arhgdib, Arpc4, Arpc5, B2m, Bnip3l, Bpgm, Btf3, Btg1, Ca2, Capza1, Cast, Cat, Ccdc107, Ccndbp1, Cd24a, Cd84, Cd9, Cdc5l,
Clec2d, Clic1, Clta, Cnn2, Coro1a, Cox7a2l, Creg1, Crlf3, Scp2, Ctla2a, Ctss, Dcaf12, Dock2, Dtx3l, Eef1a1, Eef1b2, Eef1g, Eif3h, Elf1, Epb41, Esyt1, Ezh2, Fam107b, Fam220a, Fau,
Fech, Ftl1, Gabarapl2, Ghitm, Glrx5, Gm10275, Gm15500, Gng11, Gpx1, Gvin1, Gvin2, Gvin4, H1f2, H2-D1, H2-K1, H2-T22, H2-T23, H2az1, H2bc4, H3f3a, Hagh, Hba-a1, Hbb-bs, Hbb-bt, Hcls1,
Heca, Hnrnpf, Ighm, Ikzf1, Inpp5d, Irf9, Irgm1, Isca1, Iscu, Itm2b, Itpr2, Jak1, Klhl6, Knl1, Lbr, Lmo2, Mapkapk2, Marchf2, Mbd2, Mkrn1, Mob1a, Morc3, Ms4a1, Myl12a, Myl12b,
Myl6, Nadk2, Ncapd2, Nckap1l, Ncoa4, Nphs1, Nt5c3, Oaz1, Odc1, Ostf1, Parp14, Parp9, Pfdn5, Plaat3, Plcg2, Plek, Ppp1ca, Ppp1cb, Prdx2, Prxl2a, Psma2, Psmb1, Psme1, Psme2, Ptprc,
Rac2, Rack1, Raly, Rasa3, Riok3, Rnf11, Rnf213, Rpl10, Rpl13, Rpl13a, Rpl14, Rpl15, Rpl17, Rpl18, Rpl18a, Rpl19, Rpl21, Rpl23, Rpl23a, Rpl24, Rpl26, Rpl27, Rpl27a, Rpl29, Rpl3,
Rpl30, Rpl31, Rpl32, Rpl34, Rpl35, Rpl35a, Rpl35rt, Rpl36, Rpl36al, Rpl36a, Rpl37, Rpl37a, Rpl37rt, Rpl38, Rpl39, Rpl4, Rpl41, Rpl6, Rpl7, Rpl7a, Rpl8, Rpl9, Rplp0, Rplp1, Rplp2, Rps10,
Rps11, Rps12-ps3, Rps13, Rps14, Rps15, Rps15a, Rps16, Rps17, Rps18, Rps19, Rps2, Rps20, Rps21, Rps23, Rps24, Rps25, Rps26, Rps27, Rps27a, Rps28, Rps29, Rps3, Rps3a1, Rps4x, Rps5,
Rps6, Rps7, Rps7-ps3, Rps8, Rps9, Rpsa, Rsad2, Sec61g, Sell, Sla, Serinc3, Serp1, Shisa5, Gda, Slc25a37, Slc25a39, Smc4, Smox, Snca, Sp100, Srgn, Stat1, Stk17b, Stom, Syf2,
Taldo1, Tent5c, Tfdp2, Tmed2, Tmod3, Tmpo, Tmsb4x, Tomm22, Tpm4, Tpt1, Tram1, Trim25, Trim56, Txnip, Ubb, Ubc, Ube2l6, Uba52, Use1, Vasp, Ybx3, Yipf4, Ypel5, Zc3hav1

Down-regulated or lower (250):
Abat Dcc Acsl6 Adam22 Adam23 Adgra1 Adgrl1 Adgrl2 AI593442 Amph Ank2 Ankrd45 Ankrd52 Anks1b Arhgap35 Ark2c Arl8a Asic1 Atp1a3 Atp2b2 Atp2b3 Auts2 B3gat1 Bmerb1 Brinp1
Bsn Hpca Cacna1d Cacng2 Cacng5 Cadm2 Cadps Camkv Castor2 Cbx6 Cdh20 Cdh8 Cdk15 Cdk5r1 Cdk5r2 Cdkl5 Cdr1 Celf4 Chic1 Chn1 Cntn1 Cntnap1 Cplx1 Cpne4 Ctxnd1
D430041D05Rik D630045J12Rik Dab1 Dclk1 Ddn Dgkb Diras1 Disp2 Dlg3 Dock4 Dpysl4 Dynll2 Dzank1 Efna3 Elavl2 Elavl3 Eml1 Epha4 Epha5 Epha6 Faim2 Fam163b Fbxl16 Frrs1l Fstl4
Gabbr1 Gabbr2 Gabra1 Gabra2 Gabra4 Gatm Gjc3 Gjd2 Gm38393 Gnao1 Gpr139 Gpr37 Gria1 Gria2 Grin2b Grm3 Grm5 Hrh3 Hrk Ids Ina Jakmip2 Jakmip3 Kcna1 Kcna2
Kcna6 Kcnb1 Kcnd2 Kcnj10 Kcnq2 Kcnq3 Kcns2 Kctd16 Kif1a Kif5a Kif5c Klf9 Limch1 Lingo2 Lmo3 Lrfn5 Lrrc4c Lrrc7 Lrrn2 Lrrtm3 Lsamp Map1a Map1b Map3k12 Map9
Mapk8ip2 Mapkbp1 Mdga2 Meaf6 Minar2 Mmp16 Mtmr4 Myt1 Myt1l Nalf1 Napb Nav2 Ncam1 Ndrg4 Necab2 Nedd4l Nell2 Neto1 Nlgn3 Nptx2 Nrcam Nrsn1 Nrxn1 Nrxn3 Ntrk3
Nyap2 Onecut2 Opalin Pak3 Pak5 Pcdhac1 Pcdhac2 Pcsk2 Phactr1 Phex Pianp Plxna2 Pnma2 Pnma8a Ptch1 Ptprd Ptprt Rab3c Rab6b Rabl6 Raph1 Rasgrf1 Rasl10b Rbfox3 Rcan2
Reep1 Rgs17 Rgs7bp Rims4 Rit2 Rora Ryr3 Scn1a Scn2b Scn4b Scn8a Scrt1 Septin3 Septin4 Sertad4b Sez6l Shank1 Slc16a7 Slc24a2 Slc35f3 Slc6a11 Slc6a17 Slitrk3 Slitrk5 Smpd3
Sncb Snhg11 Snrpn Sorcs1 Spock1 Spock2 Spry3 Srcin1 Srgap3 Sst St8sia3 Stum Sult4a1 Sv2a Syngap1 Syngr3 Syp Syt1 Tbc1d24 Tceal5 Tceal6 Tenm1 Tenm4 Thra Tmem178b
Tmem278 TMEM28 Tmem63c Tmod2 Tmprss11a Trim9 Tro Trp53inp2 Tspan7 Ttyh1 Ube2ql1 Uggt2 Unc13a Unc80 Utp14b Vsnl1 Wasf1 Wasf3 Wipf2 Zbtb34 Zcchc14 Zfp512b Zfp804a Zmat3 Zmym3
